# Sox10 KO mouse GSE12007 sample 284

Organism: Mus musculus
Source: Enrichr library Gene Perturbations from GEO
Set type: genes differentially expressed after knockdown, knockout, mutation or overexpression of the named gene
Resource: http://www.ncbi.nlm.nih.gov/geo/

Up-regulated or higher (317):
Abhd17a, Abhd4, Acta2, Actb, Actn1, Adipor1, Akap12, Akr1a1, Aldoa, Anapc5, Ano6, Anxa2, Ap2m1, Ap2s1, Ap3d1, Armcx2, Arpc2, Arpc3, Arpc4, Arpc5, Atp5f1a, Atp5f1d, Atp5f1e, Atp5mc3, Atp5mf,
Atp5mg, Atp5mk, Atp5pb, Atp5pd, Atp6ap1, Atp6v0d1, Atp6v0e, Atp6v0e2, Atp6v1c1, Atp6v1d, Atp6v1f, Atp6v1g1, Atp6v1h, B2m, Cacul1, Cald1, Canx, Capza1, Capza2, Ccn2, Ccng1, Cd164, Cd47, Cd63, Cdc37,
Cdc42, Cdc50a, Cfl1, Chchd2, Chmp5, Cisd1, Clptm1l, Clta, Cltc, Cnih1, Cops5, Cops6, Cox14, Cox16, Cox4i1, Cox5b, Cox6a1, Cox6c, Cox7a2l, Cox7c, Cox8a, Coxfa4, Cpe, Crlf1, Csnk2b,
Cstb, Ctsh, Dctn3, Dynll1, Egr1, Eid1, Eif1, Eif2b1, Eif3f, Eif3g, Eif5a, Emc6, Emc7, Fam3c, Fau, Fbln2, Fdps, Fkbp1a, Fkbp3, Flna, Fstl1, Fth1, Fuca1, Gabarap, Gba1,
Ghitm, Glipr1, Glo1, Cycs, Gnb1, Gng10, Gpx8, Grcc10, Gsk3b, Gyg1, H2aj, H2bc9, H4c2, Higd2a, HIST2H2AA3, Hmgcs1, Hsbp1, Idh3b, Ilk, Kcmf1, Klhl13, Lamp2, Lamtor5, Laptm4a, Lats2,
Ldha, Dld, Leprotl1, LOC100360056, LOC100360205, LOC100360507, LOC100363662, LOC301124, LOC679739, LOC688869, LOC691807, LOC691862, Loxl2, Lypla1, M6pr, Magt1, Mcts1, Mcts2, Mea1, Micos10, Mocs2, Morf4l1, Mrpl24, Mrpl27, Mrpl41,
Mrpl53, Mrps33, Msmo1, Mtap, Myh9, Myl6, Myl9, Naa38, Nckap1, Ndfip2, Ndrg4, Ndufa1, Ndufa12, Ndufa3, Ndufa6, Ndufb1, Ndufb10, Ndufb2, Ndufb3, Ndufb5, Ndufb6, Ndufb9, Ndufc2, Ndufs5, Ndufs7,
Ndufv1, Nedd8, Nipa2, Nipsnap3b, Nop10, Nop53, Nsa2, Ola1, Ormdl2, Ostf1, Ostm1, Pafah1b1, Parg, Park7, Pawr, Pcbp2, Pdcd10, Pdcd5, Pdcd6, Pdhb, Pebp1, Pfdn5, Pfdn6, Pigk, Pigx,
Plk2, Plod2, Polr2k, Ppia, Ppp1ca, Ppp2cb, Prdx5, Prr13, Psma2, Psma3, Psmb1, Psmb2, Psmb3, Psmb4, Psmb7, Psmc1, Psmc2, Psmc3, Psmc5, Pten, Ptp4a1, Qars1, Rab11a, Rab18, Rbx1,
Rchy1, Reln, RGD1562987, Rhoa, Rnasek, RNASET2, Rnf10, Romo1, Rpl26, Rpl31, Rpl36al, Rps25, Rps27a, Rps28, Rraga, Rsrp1, Rtn4, Sap18, Sar1b, Saraf, Sdc4, Sdf2, Sdha, Sec13, Sec61b,
Sec61g, Sem1, Serf1, Serp1, Sf3b5, Sf3b6, Sft2d1, Sgk1, Sh3bgrl, Slc25a3, Slc25a4, Smim14, Snx3, Srp9, Srpra, Ssr3, Ssr4, Sub1, Supt5, Szrd1, Tagln, Taok1, Tbca, Timm23, Timm8b,
Timp1, Tmbim4, Tmbim6, Tmco1, Tmed10, Tmem183a, Tmem59, Tmem9b, Tmsb4x, Tomm20, Tomm5, Tomm6, Tomm7, Tomm70a, Tpm4, Trappc2l, Trmt112, Tsc22d1, Tspan3, Tspan31, Tspan6, Ube2l3, Ube2v2, Uba52, Ubxn1,
Uqcr10, Uqcrb, Uqcrfs1, Uqcrh, Usp14, Vamp3, Vcl, Vcp, Vdac3, Vmp1, Vps35, Wdr83os, Xpnpep1, Yjefn3, Zfyve26, Zwint, Zyx

Down-regulated or lower (283):
LOC100362049, Fxyd5, Ctsl, Gapdh, Hnrnpr, Racgap1, Crip2, Prc1, Pxn, Col4a1, Reep3, Rpl32, Col18a1, H3f3b, Tspan14, Bace2, GZMBL3, Ccnd1, Notch1, Tm4sf1, Mif, Fabp5, Tfrc, Sptssa, Rrm2,
Prdx1, Phgdh, Gpm6b, Ncaph, Nuf2, Rpl22l1, Nup93, Dnajc9, Capg, Dut, Pfdn1, Rassf4, P4hb, Gstp1, Pcna, Rpl27, Manf, Zfp266, Csrp2, Pkig, Set, Rpsa, Impdh2, App, Papss1,
RGD1563620, Hnrnpab, Ect2, Hnrnpk, Plec, Hnrnpu, Psat1, Cacybp, Rhoc, Cdca3, Scd1, LOC100361467, Dbndd2, LOC688473, Tnc, Plp1, Pmp22, Gstm1, Tubb4b, Sod3, Nqo1, Afap1l2, Pttg1, Rps7, H2az1,
Vim, Hsp90aa1, Slc38a2, Serinc3, Ube2c, Npdc1, Cbfb, Hprt1, Serpinh1, Ran, Ptma, Hnrnph1, Pdia6, Actr2, Jun, Nkd2, Emp1, Hmgb1-ps7, Kif22, Dek, Rpa3, Serpinf1, Psma5, Rps10, Ptn,
Mia, Tmem100, Rpl30, Oaf, Mdh1, Ndc1, Eif4ebp1, Arpc1a, Sox10, Plekhb1, Nap1l1, Rnase4, Ednrb, Pdia4, Eno1, Pkp1, Top2a, Dpy19l1, Idh2, Psph, Taf13, Fus, Hmgb2, Pgpep1, Nono,
Matn2, Dync1li2, Pclaf, Anxa5, Pdzrn3, Aars1, Gpc1, Cavin3, Rad51, Eef1b2, Trim59, Pmepa1, Clic1, Tra2b, Igfbp5, Ftl1, Itprid2, Hsd17b12, Oat, Lmna, Mcm6, Plp2, LOC100360017, Tceal9, Arhgap11a,
Pxdn, Hmgn2, Gask1b, Lsm3, Atf4, Pimreg, Bpgm, S100a4, Nme2, Mcm2, Tagln2, Mki67, Ndufb4, Btg1, Dbi, Ccna2, Hnrnpa0, Shc4, Gsta1, Taldo1, Cryab, Rpl35, Prnp, Prim1, Paics,
Metrnl, Anp32b, Hsp90b1, Ywhaq, S100a10, Adgrg1, Htra1, Id3, Hnrnpa3, Ssrp1, S100a6, Fzd2, Ezr, Mis18a, Rpl17, Lgals3, Mcm5, Olfml3, Tspo, Lmo4, Slc3a2, Rps8, Rrm1, Tfdp1, Rpl7a,
Acy1, Hat1, Ccnb2, Ube2s, Tubb5, Rpl13a, Ctnna1, Calm2, Cdkn3, Rfc5, Pgk1, Nars1, Arpc1b, G6pdx, Sphk1, Pcbp4, Msh2, Rps4x, Cdk1, Mcm4, H1f0, Srsf2, Rad21, Rab1a, P3h4,
Egfr, Naca, Mcm7, Rpl10a, LOC685909, Dnajc15, Gdpd5, Nes, Olfml2a, Cks2, Col9a3, Akr1b8, Calca, Slc7a5, Rhbdf1, Spag5, Ugdh, Rcc2, Rack1, Plat, Mcm3, Cenpk, Fbl, Rps14, Mid1ip1,
Stmn1, Rpl3, Rpl21, Mmp15, Ngfr, Metrn, Serpine2, Fam181b, Fads1, Txn1, Col5a2, Laptm4b, S100b, Ccnb1, Tspan7, Rab38, Pgam1, mt-Nd2, Ppp1r14b, Pkm, Itga6, Gbp2, Il33, Lrrc8b, Gzmb,
Anp32e, Lsm8, Mcam, Cnp, Srsf1, Cdk2ap1, Fn1, Kpna2

Study: GSE12007
